Organism: Homo sapiens
Source: Enrichr library Disease Perturbations from GEO
Set type: genes differentially expressed in disease samples or models against controls
Resource: http://www.ncbi.nlm.nih.gov/geo/

Up-regulated or higher (231):
ACTL6B, ADAMTS19, ADORA3, ADRA2A, AKR1B10, ALDH3A1, ALOX15B, ANKRD34A, ANO7, ARG1, ARMC12, ASCL2, ASCL3, ATP13A5, ATP6V1G3, AZGP1, B3GNT6, BMAL1, C5orf58, CA12, CABP7, CABYR, CASC9, CATSPER1, CBR1,
CCK, CCL13, CD109, CDH15, CEACAM3, CEACAM5, CEACAM6, CELF2, CELF5, CENPA, CGREF1, CHAD, CHST1, CKLF-CMTM1, CLC, CLCA1, CLSTN2, CNIH2, COL8A1, COPZ2, CPA3, CPNE4, CPZ, CST1, CTSG,
CXCL13, CXCL14, CYP1B1, CYYR1, DAND5, DDIT4, DDX4, DEFA3, DEFB1, DHX35, DUSP13B, ELANE, ELFN2, ELMOD1, ENTPD8, ETV1, FADS6, FAM111B, FBP2, FETUB, FHL1, FKBP10, FKBP11, FKBP5, FLT3,
FMO9P, FMOD, FOXD1, FOXD2, FOXD2-AS1, FRMD1, GAD1, GMPR, GNMT, GPER1, GPR78, GPRIN1, GRAPL, GRIK2, GSTM3, HABP2, HCAR1, HCAR2, HCAR3, HGC6.3, HJURP, HKDC1, HMGCS2, HOXB13, HSD11B2,
IFNL3, IGFBP6, IGSF21, IL1R2, IPCEF1, IRX4, ITGA10, KCNA10, KCNE4, KDELR3, KIF18B, KLF9, KLK12, KRT1, KRT5, KRT6A, KRT6C, LBP, LEFTY1, LHX5, LHX6, LINC00520, LINC01587, LOC100128164, LOC101926892,
LOC101927157, LOC101928837, LOC154761, LOC389831, LOC401127, LOC619427, LRRC31, MAGEA8, MAGED4B, MATN1, MCAM, MEP1A, MICA, MPZ, MS4A2, MSLN, MUC5AC, MYLK3, NALCN, NEUROG1, NGB, NMU, NNMT, NR2F1, OOEP,
PCDHB10, PCDHB16, PCDHB2, PHACTR3, PKDREJ, PLLP, PNMT, POM121L12, POSTN, PROK2, PRR4, PRSS16, PSCA, PSRC1, PXDN, PYCR1, RASGRP3, REXO1, RHEX, SACK1A, SACK1D, SCRG1, SERPINA3, SERPINF1, SERTM1,
SFRP1, SH3GL3, SIGLEC8, SIX3-AS1, SLC32A1, SLC39A12, SLC6A1, SLC9A3, SLC9B2, SLCO1B3, SNTG2, SNX31, SOD3, SP5, SPATA31C2, SPESP1, SRARP, ST8SIA5, STARD13, SULT2B1, SYT17, SYT8, TEKT4P2, TENM2, TFAP2B,
TFCP2L1, TFF1, TFF3, THNSL2, TMC7, TMEM200A, TMEM204, TMSB15B, TNFSF11, TPO, TPRG1, TPRG1-AS1, TPRXL, TPSAB1, TPSD1, TRH, TRIM63, TSC22D3, UCHL1, UTS2, VSTM2L, WDR72, WFDC1, WNT16, XKR4,
ZBTB16, ZBTB46-AS1, ZFP57, ZG16, ZMAT4, ZNF812P

Down-regulated or lower (369):
DNASE1L3, LINC00208, TNFRSF17, PTN, ARG2, NFKBIZ, CD160, S1PR1, GATD1-DT, TRIM31, KCNA1, RAB6B, LOC100132287, SIAH3, ZNF503-AS1, LINC02381, IGHA1, SCGN, TNFRSF12A, MMP16, FABP6, CDH12, IL6, SLC6A20, IQCF5-AS1,
CYAT1, PMAIP1, SLC44A5, SST, MAP2, DUSP5, LINC00939, NT5C1A, CAMK2N1, LINC00319, CD55, SRY, IGLV@, HNF1A-AS1, STEAP4, LEMD1, PART1, CHL1-AS1, CILP, KCNJ15, RIMS1, LOC57399, LILRB1, ATP13A4, SPATA3,
FAM238B, CD200, C8B, SPMAP2, TNFAIP2, COL6A6, CRABP2, HLA-DMB, PKD2L1, TMEM45A, FLJ42393, TEKTIP1, TLL1, TAMALIN, LYPD2, POTEE, LINC00475, CSF1R, IGKV2-24, PIP, ABCA13, BEAN1, CDIPTOSP, NCOA7, ANXA13,
POTED, BTNL8, DYNC1I1, APOD, KRT4, FOSB, JCHAIN, DOCK10, IGHV3-48, MS4A14, NEB, CCL15, ABCA17P, EPB41L2, HTR3B, MMP10, LOC102724631, LKAAEAR1, PLAUR, COLEC12, SELP, DNAJC5B, SPIC, ATP6V1B1, PCOLCE2,
HOXB5, RND1, MDGA1, LTB, KCNJ5, POTEG, LINC00261, SHISA2, SPOCD1, CD83, CD101, FGFBP2, TBX3, RTN1, ADCYAP1, HLA-DQA1, MS4A7, PTPN22, MICOS10P1, KALRN, PCSK9, LDHC, TRIB1, NHLH1, LINC00226,
LZTS1, IFNE, C4BPB, VNN3P, GDF15, CYP2B7P, LRRC63, PLK2, APOE, HAS3, ADARB2-AS1, FHOD3, CXCL2, CPVL, GEM, CCL17, LOC114224, SLAMF7, SEMA3E, DCSTAMP, FN1, HEG1, WIF1, LOC650226, KCNJ8,
ANO4, HBG1, PLAC4, SLC6A14, FAM9A, SLC6A13, CHSY3, VMO1, CD1A, CD1C, HLA-DQA2, FCER1A, APOC1, SCGB3A1, RGS1, DACH1, SLC26A4, NEU4, PER2, FAM238A, HLA-DPB1, RPS4Y2, PTGIR, LOC157860, BLK,
DUSP4, SAA4, STON1-GTF2A1L, HLA-DRB5, GHRL, RNF182, DUSP2, PRKAR2B, PALM3, CXCL5, ADGRE3, DPP4, ANKRD31, TGM7, KEL, COX7A1, XKR3, SV2B, GP5, GPR156, NAT8B, ACVRL1, SLC13A3, DIPK1B, LRP2,
ARL14, MIA2, ADAMTS8, DMRTC1B, CCL20, MGAM, PLK5, CCL19, IGLL5, GFPT2, STK17B, EGR2, ADAM32, ABHD12B, AVPR1A, ALPL, SEPTIN4, FHIP1A, ABCA6, KCNA4, LOC100505592, GUCY1B2, MPPED1, FST, DLGAP2,
ATP8A2, BCL3, NAV3, CSH1, SCG5, SAA3P, ADGRG7, SFTA1P, CCDC169, NR4A3, TNN, VNN1, BEX1, GAREM2, WFDC6, CXCL3, DDC, SORCS1, NAPSB, GRP, KLF17, SFTPA2, APOC2, CLEC1A, TTR,
EGFEM1P, INTS15, THBS4, ITIH2, CCR6, ACTN2, COL8A2, CFC1, MAFF, ZNRF4, EGR3, SOCS3, LINC01140, WNK4, IGKC, AARD, PHKG1, OLR1, HSPB2, STON1, CYP4F3, ABCA10, CXCL10, CCN1, LINC01558,
SCGB1A1, DOK6, CA8, SLIT2, TMPRSS11A, TNIP3, CTRB1, TDRD5, RAPGEF5, TMEM74B, SVIL, ASCL1, C1QL2, IGKV1-5, CLCF1, ZC3H12A, GABRE, OXTR, IGHV3-30, MARCO, NMBR, HLA-DQB1, FPR3, LGALS2, DES,
TMEM178A, HPR, MYBL1, LOC100506699, ALOXE3, IL4I1, SPON1, PER3, B3GALT5-AS1, HLA-DQB2, IGHA2, IGLL1, SYT4, CSF3, COTL1, HCRT, MS4A1, NOX1, FAR2P1, GUCY2F, MYH11, ITLN2, DDX3Y, SYT13, SERPINB10,
ABCA4, CXorf65, SOD2, ZNF663P, ADGRF2P, MSR1, POTEC, IGHG4, DPPA5, L1TD1, LINC01094, RPS4Y1, MUC13, SH3TC2, SUCNR1, PEG10, CD207, CPXM1, COL1A1, CNTD1, CCDC68, GPR65, SSUH2, HP, RYR3,
C4BPA, KIAA1656, NEFH, TIGIT, SLC28A3, ARHGAP28, GAL3ST1, ADH1C, ADTRP, NOL4, AOC3, TPTE2P6, TLR8-AS1, ABCG2, B3GAT1, PRLHR, FCGBP, VEGFA, SCN4B

Gene set: asthma DOID-2841 human GSE43696 sample 828
Study: GSE43696
